# CPC016 A549 6H-mead acid (20:3 n-9)-10.0

Organism: Homo sapiens
Source: Enrichr library LINCS L1000 Chem Pert
Set type: genes differentially expressed after treatment with a drug or compound
Resource: https://clue.io/

Up-regulated or higher (115):
NCR3 TGM2 BCAR3 DBI IGHMBP2 MAP2K2 ZWILCH ACLY RREB1 UBE3C FAM234B IFNA2 TNFRSF25 MRM1 CCDC86 FASTKD5 ACSF2 SMC3 TAPBPL TANC2 KIF22 ADK HUNK ACD NBR1
PKLR CEND1 HNRNPL PAH MLEC SLC25A4 APMAP YME1L1 COPS7B LRP3 PPIA KCNMA1 NRXN2 CASP1 CDC14B TBX2 PATJ LMO4 ATXN10 MLNR ZNF10 YRDC REEP4 USP15 HMOX1
CEP76 PRDX3 DCAF11 TRAPPC6A RFC5 KDM4A KRR1 MEIS3P1 IL13RA1 TAOK2 TMEM109 ITGB1BP1 PLCE1 FBXO9 CUL9 QKI HAVCR1 PRPSAP2 MARS1 CDK6 NRIP3 MSX1 WSB1 GABBR2 DTNA
PCBD1 NPEPL1 LSM14A MT1G IGHM APBA1 PIP4K2A KAT8 BRD3OS REEP5 F2RL1 SLC35A1 PHKA1 ADRA1A PREPL B9D2 HUS1 LITAF NSUN6 PYGL CPD PDE6G PRKCI CTTN RPA1
ETS1 IL16 IGF1R PCNA KDM5B LPAR2 CDH3 BAZ2A PPIC ENPP1 PPFIBP2 TAB2 MPZL1 DDX4 TNS2

Down-regulated or lower (79):
- HADH (hydroxyacyl-CoA dehydrogenase)
- DRD1 (dopamine receptor D1)
- DDX19A (DEAD-box helicase 19A)
- CSTF1 (cleavage stimulation factor subunit 1)
- ESS2 (ess-2 spliceosome associated protein)
- HRH3 (histamine receptor H3)
- CHCHD7 (coiled-coil-helix-coiled-coil-helix domain containing 7)
- AKIRIN2-AS1
- ACADL (acyl-CoA dehydrogenase long chain)
- FMO2 (flavin containing dimethylaniline monoxygenase 2)
- CIRSR (corepressor of RBPJ and splicing regulator)
- APOC4 (apolipoprotein C4)
- ATP6V0E1 (ATPase H+ transporting V0 subunit e1)
- GBX2 (gastrulation brain homeobox 2)
- AMT (aminomethyltransferase)
- TOP2A (DNA topoisomerase II alpha)
- CASP10 (caspase 10)
- KAZALD1 (Kazal type serine peptidase inhibitor domain 1)
- BCL7A (BAF chromatin remodeling complex subunit BCL7A)
- SLC22A1 (solute carrier family 22 member 1)
- CDK13 (cyclin dependent kinase 13)
- CPS1-IT1 (CPS1 intronic transcript 1)
- GGA1 (golgi associated, gamma adaptin ear containing, ARF binding protein 1)
- CCL7 (C-C motif chemokine ligand 7)
- FAM215A (family with sequence similarity 215 member A)
- EEF1G (eukaryotic translation elongation factor 1 gamma)
- MYBL2 (MYB proto-oncogene like 2)
- ARMH3 (armadillo like helical domain containing 3)
- CDKN1C (cyclin dependent kinase inhibitor 1C)
- ABHD5 (abhydrolase domain containing 5, lysophosphatidic acid acyltransferase)
- SIKE1 (suppressor of IKBKE 1)
- BLOC1S1 (biogenesis of lysosomal organelles complex 1 subunit 1)
- HEMK1 (HemK methyltransferase 1, mitochondrial release factors N(5)-glutamine)
- AMZ2 (archaelysin family metallopeptidase 2)
- ADGRB1 (adhesion G protein-coupled receptor B1)
- ASAP3 (ArfGAP with SH3 domain, ankyrin repeat and PH domain 3)
- ESRRA (estrogen related receptor alpha)
- FUBP1 (far upstream element binding protein 1)
- ASGR2 (asialoglycoprotein receptor 2)
- BTC (betacellulin)
- ADCK2 (aarF domain containing kinase 2)
- APOA1 (apolipoprotein A1)
- HADHB (hydroxyacyl-CoA dehydrogenase trifunctional multienzyme complex subunit beta)
- XBP1 (X-box binding protein 1)
- DDR2 (discoidin domain receptor tyrosine kinase 2)
- GATA3 (GATA binding protein 3)
- DBR1 (debranching RNA lariats 1)
- DLG3 (discs large MAGUK scaffold protein 3)
- CENPM (centromere protein M)
- CAPRIN1 (cell cycle associated protein 1)
- AKR1A1 (aldo-keto reductase family 1 member A1)
- AOAH (acyloxyacyl hydrolase)
- EVA1B (eva-1 homolog B)
- ADPRH (ADP-ribosylarginine hydrolase)
- RFX1 (regulatory factor X1)
- FZD7 (frizzled class receptor 7)
- APOE (apolipoprotein E)
- ADSS2 (adenylosuccinate synthase 2)
- SLC38A6 (solute carrier family 38 member 6)
- CHD7 (chromodomain helicase DNA binding protein 7)
- H1-6 (H1.6 linker histone, cluster member)
- ARHGAP25 (Rho GTPase activating protein 25)
- GYPA (glycophorin A (MNS blood group))
- IKBKE (inhibitor of nuclear factor kappa B kinase subunit epsilon)
- DEPDC5 (DEP domain containing 5, GATOR1 subcomplex subunit)
- CLDN7 (claudin 7)
- HADHA (hydroxyacyl-CoA dehydrogenase trifunctional multienzyme complex subunit alpha)
- AFM (afamin)
- PLXNA1 (plexin A1)
- HESX1 (HESX homeobox 1)
- AKR1C1 (aldo-keto reductase family 1 member C1)
- BAHD1 (bromo adjacent homology domain containing 1)
- BRCA2 (BRCA2 DNA repair associated)
- CHI3L1 (chitinase 3 like 1)
- BLNK (B cell linker)
- CAPNS1 (calpain small subunit 1)
- CIB2 (calcium and integrin binding family member 2)
- CPS1 (carbamoyl-phosphate synthase 1)
- CD7 (CD7 molecule)
